Organism: Homo sapiens
Source: Harmonizome dataset NIBR DRUG-seq U2OS MoA Box Gene Expression Profiles
Set type: drug perturbation
Association: gene-drug perturbation associations by differential expression of gene following drug perturbation
Measurement: gene expression by RNA-seq

Increased expression (14):
APRT, TIMM8B, RPS2, RPS28, LGALS3BP, VAPA, RPS11, CSNK2B, MYL9, CLU, VKORC1, LRRC8A, SPCS1, PPDPF

Decreased expression (16):
- PLAC9 (placenta associated 9)
- METTL1 (methyltransferase 1, tRNA methylguanosine)
- EP400 (E1A binding protein p400)
- DYNC1I2 (dynein cytoplasmic 1 intermediate chain 2)
- FKBP4 (FKBP prolyl isomerase 4)
- CORO2A (coronin 2A)
- PCDHGA1 (protocadherin gamma subfamily A, 1)
- CD99L2 (CD99 molecule like 2)
- PMEPA1 (prostate transmembrane protein, androgen induced 1)
- TMA7 (translation machinery associated 7 homolog)
- NME1-NME2 (NME1-NME2 readthrough)
- CCNJL (cyclin J like)
- ADAM10 (ADAM metallopeptidase domain 10)
- SNRPC (small nuclear ribonucleoprotein polypeptide C)
- USP48 (ubiquitin specific peptidase 48)
- IFITM2 (interferon induced transmembrane protein 2)

Set: AE-43-UJ94_1uM
Dose=1uM (Novartis)
